# BRD-A59145032_-666_HT29_6.0_h_10.0_um

Organism: Homo sapiens
Source: Harmonizome dataset LINCS L1000 CMAP Signatures of Differentially Expressed Genes for Small Molecules
Set type: small molecule perturbation
Association: gene-small molecule associations by differential expression of gene following small molecule perturbation
Measurement: gene expression by L1000 assay

Increased expression (36):
- 1060P11.3
- ABCB6 (ATP binding cassette subfamily B member 6 (LAN blood group))
- ADM (adrenomedullin)
- AKR1C1 (aldo-keto reductase family 1 member C1)
- AKR1C2 (aldo-keto reductase family 1 member C2)
- BAG3 (BAG cochaperone 3)
- CBR3 (carbonyl reductase 3)
- CD163 (CD163 molecule)
- CEBPA (CCAAT enhancer binding protein alpha)
- CEBPD (CCAAT enhancer binding protein delta)
- CXCL8 (C-X-C motif chemokine ligand 8)
- CYP1A1 (cytochrome P450 family 1 subfamily A member 1)
- FOSL1 (FOS like 1, AP-1 transcription factor subunit)
- GCLM (glutamate-cysteine ligase modifier subunit)
- GLUL (glutamate-ammonia ligase)
- HBB (hemoglobin subunit beta)
- HK2 (hexokinase 2)
- HMOX1 (heme oxygenase 1)
- HSPA6 (heat shock protein family A (Hsp70) member 6)
- HSPH1 (heat shock protein family H (Hsp110) member 1)
- IGFBP2 (insulin like growth factor binding protein 2)
- JMJD6 (jumonji domain containing 6, arginine demethylase and lysine hydroxylase)
- JUN (Jun proto-oncogene, AP-1 transcription factor subunit)
- MAFB (MAF bZIP transcription factor B)
- ME1 (malic enzyme 1)
- NQO1 (NAD(P)H quinone dehydrogenase 1)
- PGD (phosphogluconate dehydrogenase)
- PLIN2 (perilipin 2)
- PRNP (prion protein (Kanno blood group))
- SCD (stearoyl-CoA desaturase)
- SLC7A11 (solute carrier family 7 member 11)
- SQSTM1 (sequestosome 1)
- TM4SF1 (transmembrane 4 L six family member 1)
- TRIM16 (tripartite motif containing 16)
- TXNRD1 (thioredoxin reductase 1)
- UGDH (UDP-glucose 6-dehydrogenase)

Decreased expression (23):
CHRDL1, CPM, CXADR, DAPK1, EFEMP1, ENPP2, FARP1, FHL1, GLS, HOPX, HPGD, ID2, KRT7, NKX2-1, NRIP1, PTGS2, RAB11FIP1, RBPMS, RGS13, TMSB15A, TSPAN12, VAMP8, YWHAB
